CHKA
Homo sapiens, Harmonizome dataset LINCS L1000 CMAP CRISPR Knockout Consensus Signatures

choline kinase alpha. The major pathway for the biosynthesis of phosphatidylcholine occurs via the CDP-choline pathway. The protein encoded by this gene is the initial enzyme in the sequence and may play a regulatory role. The encoded protein also catalyzes the phosphorylation of ethanolamine. Two transcript variants encoding different isoforms have been found for this gene. [provided by RefSeq, Jul 2008] (NCBI Entrez Gene Database, 1119)

Link: https://ncbi.nlm.nih.gov/gene/1119
Set type: gene perturbation
Association: gene-gene associations by differential expression of gene A following perturbation of gene B
Measurement: gene expression by L1000 assay

Increased expression (250):
S100P, PCNA, AKR1C2, SRPX, AKR1C1, CSTA, BASP1, ISG20, HSPA1A, MT1G, MT1X, DIPK1A, MT1H, MAOA, CAMK2N1, KYNU, MT1F, MT1HL1, HMGA1, BAMBI, EFEMP1, GNG11, NEDD9, NQO1, CEMIP,
C3, MT2A, LPAR1, NRCAM, GPNMB, TCIM, RFTN1, TFPI, SAT1, AKR1C3, GPX2, CDKN1A, GMDS, GPRC5A, RARRES1, MSMB, VEGFC, MT1E, NEBL, RTN2, POSTN, THBS2, TJP2, AKAP12, LGALS3BP,
RPS4Y1, MARCKSL1, SLC18A1, BIK, HSPB1, TUBB2A, PDLIM1, CLU, PPIC, DMTF1, MMD, DNAJC15, HEY1, GABRP, PPARG, ID3, KRT19, PLPP3, HTATIP2, GPR137B, MAL, RPS27L, H2AC6, TMEM243, IGBP1,
HSPA6, RGS10, DKK1, LXN, ETHE1, H2AC25, MCUR1, BCAS1, CIAO3, NT5E, KCNJ16, CXCL5, CXCL8, BTG1, CNTN1, BAG3, FN1, PTPRK, PLPPR4, SULT1C2, MTUS1, AGR2, JUP, SDC4, KRT7,
CD55, DCLK1, ARHGAP12, DNAJB2, LUM, MAFB, TMEM176B, EFNA1, ACTA2, EPCAM, IGFBP6, ITGB4, MVP, RIN2, TMEM176A, FTH1, GJA1, CD9, FCGBP, KLHL24, MAFF, EVI2A, PHLDA2, CSRP2, TESC,
COL6A3, YPEL5, KRT15, ELF3, ZMAT3, ERCC1, CXCL13, PTGES, CPS1, EPS8, HILPDA, CRELD2, TXN, ANOS1, CDC42, OSBPL9, PRKAR2B, LY75, MME, MYOF, BCL2A1, SPINT2, INHBB, KLF4, MLF1,
SMYD2, PIK3IP1, SERPINB6, CEP15, SIK1, IL1R1, TEX10, ICA1, VNN1, ROBO1, FXYD3, CD44, ACKR3, ADM, ABCA1, NANS, HSPA2, PLK3, PAMR1, CLTB, MAGEA3, TSC22D3, KRT18, NBEA, RRAS,
PSMB9, ATF3, DEPP1, TENT5A, CNOT4, S100A11, ATOX1, RAB40B, NID2, MUC5AC, ANXA2P2, DNAJC12, MUC13, BLNK, DNAJB9, IER5, DMD, SRGN, PLIN1, IRS2, AQP3, PLIN3, HTRA1, TSPAN1, SMYD3,
TFPI2, TM4SF4, AKR1B1, MDK, JAG1, STX7, GULP1, H2BC21, CANT1, FGF1, BBLN, NSDHL, TIMM9, BCAS3, NDUFB5, CTSH, WASHC3, LGALS4, JUNB, HDGFL3, PYCARD, COCH, UPK1B, LHFPL6, TRIM16,
CSRP1, F2RL1, SELENOW, CYBA, P4HA2, STX12, PLGRKT, ADIPOQ, RAMP1, NVL, CCNG2, LGALS3, VWF, VNN2, PERP, LAMB1, MAP4K4, GRB7, SNAP25, SWAP70, TRIP6, ACSL3, LPXN, CROT, TMED3

Decreased expression (249):
WT1, MYBL1, GSTA1, STK10, NPTX2, GNA11, SRPRA, E2F2, CRABP2, GLS, RNASE1, CHEK1, PROM1, ARID4A, APLP2, BEX1, AUTS2, PRDX2, HSD17B6, PLAGL1, TPSAB1, NKG7, CDC20, PDZK1, MAP7,
SOX11, LMNB1, CRISP3, PRKDC, AHCYL1, BLTP2, SPRR1B, SLC39A6, PGAM1, KIF11, PIGB, FXYD6, NFATC3, SMC1A, PDZK1IP1, SHCBP1, RHOBTB3, TMPRSS11E, PARP2, GGH, SKP2, HNRNPH3, KCNK3, GZMA, CEP55,
MPRIP, SLC26A2, SUB1, NEMP1, ANP32E, PPP4R3A, TRIP13, KIF18B, PSPH, GCG, LAMP5, REG3A, LEF1, FIS1, ADAR, ID4, CIT, FOXM1, MACF1, SERPINB4, RNF130, MTERF3, TAF15, ESYT1, YEATS4,
GSTA4, ITGA4, REEP1, NUP160, KANK2, TRIB2, GUSBP3, TMA16, TACC1, TYROBP, IMPA2, SFTPD, KIF23, PRKCB, EXPH5, SCD, HERC5, BCAT2, XIC, RBM26, ORC1, ITGB2, SPON1, ESR1, RBM38,
ICMT, KLHL23, PRUNE2, TRMT11, OIP5, AQP8, RPIA, SRD5A1, ANO1, MMP13, CADM1, KIF14, RAD51AP1, EPHX1, TMEM45A, ELP1, SUPT16H, AZGP1, SPAG5, RAD23A, DDX21, CDC6, ADGRG2, HNRNPA3, PLK4,
PLA2G1B, CBX5, MTR, GLO1, GMCL1, GOLM1, HNRNPU, FAM120A, PXDN, HAUS6, GUCY1A1, DSG3, ELANE, KRT6A, DBF4, STIP1, APOA1, PDIA3, FUS, NFIC, HMGCS1, HELLS, BCOR, HERC2, IL13RA2,
TSEN2, COPS7A, NPR3, SMARCC2, HMGB1, TCF21, CDC42EP3, CD8A, TIMELESS, SFTPC, RET, ASPM, NUCKS1, CHD9, PDPK1, IL12RB2, NXN, SFTPA2, FAM117A, MAD2L1, SYNE2, ORC6, GPR20, SCAF4, HBS1L,
MCTP2, ADGRA3, SLC47A1, NETO2, FTO, GZMB, GFRA1, SLC4A4, ATAD2, IFT122, POLD2, ST6GALNAC5, RUNX3, CDC7, UBE2G2, SRSF1, RFWD3, ANKS1A, RAPSN, PRC1, GNAS, PRR11, FBXO9, SCGB1D2, ACAD8,
SCGB2A1, CPA3, GREB1, LY6D, CYP2B6, PRF1, ZDHHC11, PGBD5, DERL1, TENT4A, TGOLN2, MPHOSPH9, PSAT1, NDNF, LMNB2, RAD21, CCR2, WWC3, SFTPB, FCN1, FGFR3, PANK3, HSPA4L, RAB38, CBS,
RBM12B, NCAPD3, ETS1, PSMD11, CTSW, KIF20A, COQ2, TNS3, HSPA5, NSG1, ABCC6, LPCAT1, CPA1, YTHDC2, KIF15, HNRNPAB, ADCY7, WNK1, SPC25, TRIM58, LAPTM4B, MIS18A, PMM2, NOTCH2
